# NRL DEFICIENCY MOUSE GSE4051 CREEDSID GENE 265 DOWN

Organism: Mus musculus (genes given as human orthologs)
Source: ChEA3 benchmark signatures
Content: genes that go down after a single transcription factor is knocked out, knocked down or overexpressed (GEO study)

Genes (166):
CHDH, PXDN, PDE6B, CCDC126, TMEM198B, METTL3, NAP1L5, GNG3, DHRS3, MMD, CNGB1, SUV39H2, PLEKHA6, RMND5B, RPL10A, CD200, RIMS1, RILPL2, MED20, LANCL2, SLC6A1, POLG2, PPARGC1B, TUBB2A, GRTP1,
NDUFS2, ARL13B, CYB5R1, ATP6V1G2, CABP4, DHCR7, CHODL, SAMD11, PLA2G7, KCNC2, CADPS, AMPH, IMPG1, SHISA4, HOMEZ, GPC2, GAD1, NNAT, SPATA1, ENO4, RRAGA, CD164, LRP4, RABGEF1, LEKR1,
ARHGAP44, GPSM2, TFAP2A, PAX7, KCNJ14, SLCO4A1, SPOCK3, TFAP2C, TRIB1, AP2M1, NDRG3, PCSK2, CADM1, KCNB1, NXNL1, DCTN1, PRKAR2B, RET, ACO1, MPP4, KDM1B, REEP6, CFAP210, CDC42EP4, LHFPL6,
TFAP2B, GPRASP1, STX19, SHISA2, ASRGL1, NDRG4, DNER, IMPDH2, CALML4, GLRA2, TMEM35A, SLC38A6, RAMP3, NRL, CARTPT, RHO, GNAT1, ABTB3, PACSIN2, OLFM3, RBPMS2, PDPN, TDRD7, NSG2, SNHG11,
NFASC, CBLN2, UCHL1, HEATR5A, NR2E3, RIC8B, MYO7A, PLPP2, TJP2, ST6GAL2, BASP1, GNB1, MGARP, CCNA2, CTXN1, NADK2, GLB1L2, DYNLRB2, ABCA13, QARS, DACH2, NME5, CRABP1, TUBB2B, RPGRIP1,
HUNK, VSTM2A, RDH12, BHLHE22, DZANK1, RALYL, PSD2, B4GALT1, MLF1, PPP2R2B, SAMD7, SLC24A1, FHIP1A, STARD7, EBPL, PLPPR4, CDR2, CNGA1, GRIA2, ROM1, BNIP3, IQSEC3, SYNPR, PLA2R1, LAMP5,
ESRRB, ARG2, TUBB4A, PCP4, CD24, GLDC, ZMIZ2, NHLH2, PLEKHA2, GULP1, GRIA3, ADCY1, PRR14, CRYGB, UNC5C, GRM7
